Organism: Homo sapiens
Source: Harmonizome dataset Tahoe Therapeutics Tahoe 100M Perturbation Atlas
Set type: drug perturbation
Association: gene-drug perturbation associations by differential expression of gene following drug perturbation
Measurement: gene expression by RNA-seq

Increased expression (100):
HSP90AB1 MCTP1 WDR43 NUP58 EPB41L2 NPM1 ZNF292 GLS2 MED13L UBR5 WAC NAMPT USP15 RTN4 HNRNPU RPS2 ATP13A3 RPL21 NCKAP1 NEDD4L TSC22D2 EIF1 PSMD14 BRD2 PUM2
SPAG9 OSBPL8 NUP153 PNISR APP WDR26 LUC7L3 DDAH1 EIF3E PUM1 RNF145 BTAF1 RPS12 CHD1 QKI MBNL1 MKLN1 RPL37A NFAT5 RLF PSME4 KIF5B RASA2 CUL3 TFG
EIF4G2 OLA1 RBM39 NEK7 KLF7 DHX15 TNPO1 CTNNB1 SREK1 RBM33 ABI1 ZFC3H1 GAPDH SETD5 FNDC3B UGCG CTNNA1 ZFAND3 MDM2 CCNL1 MAP3K2 TRA2A FOXJ3 MSN VCL
YES1 CRIM1 YWHAE ZC3H15 PRRC2C EIF3H CRY1 ACTR3 TFRC EEF1A1 PEAK1 MEF2A MARCHF6 PICALM DYRK1A KDM3A SMURF2 FBXW7 PPP1R12A CYRIB TEX10 BNIP3 STRN3 ZFAND6 RPL23

Decreased expression (100):
VIM, EFNA5, PHACTR1, SLC8A1, AKAP12, PBX3, TMSB10, PRKG1, CDH13, EGR1, ADAMTS6, NDRG1, LSAMP, ABL2, DTNA, SAMD3, KIAA1549L, C2CD2, PTPRG, NAV1, EXT1, HSP90B1, MMP12, MAPKAP1, RUNX1,
RBMS3, PTPRD, SERPINE1, NALF1, LIMCH1, AGAP1, SIPA1L3, JUN, MYO10, IGF2BP2, P4HA1, PLEKHA5, FN1, NTM, KIAA1217, RNF213, RIGI, SUPT3H, P4HB, TRIO, PTK2, MACF1, JARID2, SDCCAG8, COL6A2,
PRKCE, PABPC1, KDM4C, RBMS1, GPC6, ANK3, KDM2B, FMNL2, MCL1, HMGA2, SASH1, PNRC1, FOXP1, ARHGEF10, RPLP1, CAVIN1, TPM4, SRGAP1, SPATS2L, KDM2A, ITPR2, LMAN1, DGKH, COL6A1, DOCK4,
TENM2, MYO9A, RPL35A, ASPH, IFI16, SSH2, TAOK1, CHST11, ZCCHC7, LOC102724023, HAS2, CD109, MAP4, TANC2, KCNQ5, DST, PACS1, MLLT3, KCNMA1, GNAQ, CDK6, RAD51B, CFAP251, SIPA1L1, SBF2

Gene set: Procainamide (hydrochloride)_LOX-IMVI
Procainamide (hydrochloride) perturbation in LOX-IMVI cell line (Tahoe Therapeutics)
